Organism: Homo sapiens
Source: Enrichr library LINCS L1000 Chem Pert Consensus Sigs
Set type: genes differentially expressed after treatment with a drug or compound
Resource: https://maayanlab.cloud/sigcom-lincs/#/Download

Up-regulated or higher (246):
A2M, ABHD17A, ACAA2, ACAT2, ACSL1, ACTA2, ACTB, ADARB1, ADCY1, ADGRA2, ADH1B, ADIPOQ, ADNP, ADRB2, ALDOB, ANGPT1, ANPEP, AP1G1, APOB, ARHGAP17, ARL6IP1, ARPP19, ASPN, ATP1A1, ATP5F1E,
AVPI1, BEX3, BHMT2, C9, CANT1, CARD10, CASKIN2, CASP2, CCNB1, CD96, CD99, CDC20, CDC25B, CDC7, CDH1, CHAC1, CHL1, CHMP4A, CHST12, CHST7, CITED1, CLTB, COL3A1, COL5A2, COL6A3,
COL9A3, CREBBP, CRP, CRYBG1, CSE1L, CTNNB1, CXCL14, CYC1, DAXX, DDX21, DDX39A, DLX2, DOCK10, DYNLRB1, EIF1AY, EIF3G, ELAVL2, EPHB3, EPPK1, ERBB2, FLT3, FMO2, FOXM1, FOXRED2, FZD2,
GAS1, GAS6, GLI3, GNAS, GOLGA8H, GPR171, GPRC5B, GRWD1, GSK3B, GSTK1, GSTM3, GTF3C1, GYG2, HDAC1, HMG20B, HMGB2, HOPX, HOXC10, HOXC6, HSD11B2, HSPA1A, IFI6, IGFBP1, IGFBP5, ITGA6,
ITIH5, ITPKB, ITPRID2, JPT1, KAT7, KBTBD2, KDM5D, KLK10, KLK11, KPNA2, KRT14, KRT2, LAMB1, LAP3, LGALS1, LGALS3, LGALS3BP, LGALS4, LMNB1, LPL, LSG1, LSM5, LSS, LY6E, MAF,
MAGEA3, MAGEA6, MAN1C1, MAPK14, MARCKSL1, MARK4, MDFIC, MIA, MMD, MOCS1, MX1, MX2, MXRA8, MYBL1, NAGPA, NCOA2, NELL2, NID1, NID2, NPTX1, NPY1R, NR2F1, NUP85, NUTF2, OAS3,
OLFML2A, OPHN1, PALB2, PCK1, PCOLCE, PDGFD, PDLIM1, PELI2, PHLDA1, PIGP, PIK3C2B, PJA1, PLAAT3, PLIN1, PLK1, PLS3, PLXNA1, PMP22, POLR3E, PPP1R1A, PRAME, PRC1, PRDX2, PRELP, PRRG1,
PSMA7, PSMF1, PTDSS1, PTGER2, PTGER4, PUF60, RABEP2, REG1A, REG1B, REG3A, RNF125, RNF24, RPS4Y1, RRM1, S100A10, S100B, SAMHD1, SCD5, SCML1, SERPINB5, SERPINF1, SH3BP4, SLC20A1, SLC25A15, SLC6A15,
SNAI2, SNRNP25, SNTB1, SNTB2, SNX10, SNX11, SORD, SOS1, SOX10, SPATA20, SPINK1, SPINK2, STAP1, STUB1, SULT1C2, SUMO3, SUPV3L1, SUV39H1, SYNJ1, TAF10, TATDN2, TCTA, TFF3, TGFBR3, THAP11,
TMEM164, TMEM255A, TNS2, TOPBP1, TP53, TPX2, TSPAN7, TUBB, TXLNA, UBR5, UGT2B4, VCL, VNN1, VPS51, WFDC1, XPNPEP1, XPO7, XYLT1, YWHAZ, ZNF217, ZNF512B

Down-regulated or lower (245):
CAMP, PEG3, RNASE3, PARD3, PFKM, SDF2L1, NOVA1, CD14, BMP2, P4HA1, GALNT7, CD52, PNMA2, PLA2G4A, SLC38A1, S100A8, MNDA, POLR2I, AXL, MXI1, MOXD1, TMEM47, GCA, CORO1C, GOLPH3L,
LTF, MYB, MS4A3, MT1F, PJA2, SPOCK1, BEX4, MYO6, TCIM, APOC1, ATP6V1G1, PCK2, CCN2, MAP7, ALDH3A1, CXCL5, S100P, SCGB2A1, TSPAN13, TSPAN12, HBB, TMOD1, IFNGR1, STXBP2, STMN4,
SLC1A1, INSIG2, LCN2, CRISP3, CXCL8, CRIP1, ALOX5, BASP1, ATP2A3, METRN, FUCA1, DEFA4, POU2AF1, CCL2, IFT20, AK4, COL7A1, TBC1D2, PON3, NRCAM, ALDH1A1, YPEL5, CDKN1A, GABARAPL2, BNIP3,
UPK1B, CST6, RFC2, TXNDC9, PBX1, C1QTNF3, ATP2A2, SH3YL1, S100A12, NBAS, FXYD3, EAF2, CLC, COMT, TCEAL9, PAWR, ASF1A, EMX2, KRCC1, TBC1D9, ZNF432, HMOX1, RBM47, SH2B2, CD163,
RNASE2, ELANE, GALNT14, FTH1, DNAJB9, YIPF6, CLGN, CHEK1, ZNF586, HOMER1, SOBP, S100A7, PLBD1, SEMA3C, CRK, DPYSL2, CLDN4, DAPK1, CYB5A, ICA1, ATXN1, SLC15A2, ALCAM, UCHL1, FKBP11,
PAX5, LIMCH1, PDIA6, BNIP3L, APLP2, RIOK3, SNAPC1, NANS, MMP7, COL4A5, LILRA2, MERTK, PRTN3, MMP9, TCL1A, ABCC4, LIMA1, HMGCS2, DRAM1, TSC22D1, CYP24A1, FOLR1, LBH, DUSP5, BPGM,
PPOX, GOLM1, CLU, RHOB, PTGS2, TCF4, TGFBI, UAP1, CD9, CHGB, ICAM1, FBP1, CHI3L1, NT5C2, PGAM1, ABLIM1, REXO2, ESR1, WDFY3, PLS1, TEX10, PRG2, CLDN3, SPTSSA, CEACAM6,
S100A9, AIF1, RUBCNL, CDS1, CRYM, MMP3, PSAP, QPCT, DNAJC12, CXCL1, SCG5, ANXA3, RRAGD, CHI3L2, TSPAN1, PRKACB, SLC39A8, KRT7, MAOA, TXNIP, WSB1, CRMP1, FPR1, MICAL2, NNMT,
GFOD1, HBD, KCNN3, P4HA2, PRUNE2, PAPSS2, LTBP1, SLPI, DDIT4, AKAP12, PPP1R3C, SLC7A7, SIK1, TMEM45A, MT1HL1, TPD52L1, S100A2, PTPRD, PADI2, MT1X, BUD31, RARRES1, AZU1, VAMP8, CLIC4,
SYT1, AMIGO2, NPDC1, BPI, BAG2, MB, OXTR, AFF1, GRB7, TNFAIP2, FGF2, CTSS, DHRS2, BHLHE41, PCDH9, GADD45A, EIF2AK3, ISG20, INHBA, TCTN1

Gene set: Cetirizine
